# GSDMD

Organism: Homo sapiens
Source: CM4AI KOLF21J CRISPRi Gene Perturbation Atlas, Harmonizome

Up-regulated genes (247):
A1CF, ABCG5, ABCG8, ABI3, ACOT11, ACOX2, ACP4, ADH1A, ADTRP, AFTPH, AKAP14, ALG10B, ANGPTL8, ANKRD53, ANKRD65, AOC2, AOC3, ARGFX, ARHGEF40, ART1, ASAH2, ASB14, ASIP, ATXN3, B3GAT2,
BAALC, BCL2A1, BCO2, BFSP2, BICRA, BRINP3, C10orf95, C1QL3, CA3, CACNA2D4, CALHM2, CALHM3, CAPN11, CATSPERD, CCDC183, CCL27, CCR3, CDC42BPA, CEMP1, CENPVL1, CEP295NL, CETN3, CFAP47, CFHR3, CIMAP2,
CIMIP7, CIROZ, CLIC5, CLTC, CNNM4, CNTF, CNTN5, COL11A2, COL15A1, CRB3, CSDC2, CTSO, CYCS, CYP26A1, CYP27B1, DEFB109B, DGLUCY, DMRTA1, DNMBP, DOK2, ECM1, ERBB2, ERVV-1, F5, FAM227B,
FAM240C, FKBP1C, FOXA2, FOXD1, FXYD2, GABRQ, GALR3, GLYAT, GNG13, GOLGA6A, GOLGA6L7, GPR132, GPR37L1, GRM6, GRP, GSTM5, GSTT2, GUCY2F, GZMM, H2AC25, HAL, HAVCR1, HEATR5A, HHEX, HMGN4,
HTR6, HTRA1, IFIT1B, IL19, IL1B, IL6, ILF3, ING4, ITGA10, KCNF1, KCNJ9, KCNMB2, KCNS1, KEAP1, KISS1, KLK4, KMT2B, LMAN1, LMNTD2, LOC114841035, LOC124902436, LPO, LRCOL1, LRRC19, LRRC32,
LRRC74B, LRTM3, LTF, MAEL, MB, MEIOB, MGAM2, MMP20, MRPL58, MTARC1, NECTIN4, NLRC3, NR5A1, NUTM2F, NXPE4, OR10A4, OR14A2, OR2AG2, OR51M1, OR6A2, OR7C1, P2RX7, PABPC1L2B, PADI1, PADI3,
PARVG, PCDHA6, PCDHB11, PCDHGB5, PDE10A, PDE6C, PENK, PEX13, PGAM2, PLLP, POU5F2, PRDM9, PRR22, PRSS50, PSKH2, PTPRQ, PVRIG, PXT1, RAB3GAP2, RANBP3L, RBBP8NL, RCC2, RESP18, RGCC, RGPD4,
RIMBP2, RIN1, RLBP1, RNF227, ROBO4, ROPN1, RSPH1, S100A14, SEL1L2, SIGLEC15, SLC10A4, SLC19A3, SLC26A3, SLC32A1, SLC5A7, SLC6A1, SLC9C2, SLN, SMIM8, SOCS5, SPINK6, SPRR2F, ST18, STING1, STK33,
STMND1, STRA6, SULT2A1, SYT15B, TBC1D3L, TECR, TEX13B, TEX48, TINF2, TMEM123, TMEM132D, TMEM151B, TMEM198, TMEM212, TMEM272, TMEM52, TMIE, TMPRSS11A, TMPRSS11D, TNF, TNFSF4, TNR, TOGARAM1, TRPC5OS, TSR2,
TSSK1B, TTLL8, TVP23B, UGT2B7, UMPS, UPK1B, UQCC1, VIT, VWA3B, VWA7, WBP2NL, WDR4, WDR44, ZAR1L, ZC2HC1B, ZC3H18, ZDHHC7, ZNF136, ZNF230, ZNF671, ZNF843, ZNF853
